Organism: Homo sapiens
Source: Enrichr library LINCS L1000 Chem Pert
Set type: genes differentially expressed after treatment with a drug or compound
Resource: https://clue.io/

Up-regulated or higher (66):
AXL, CAMK2N1, CAPN2, CCN1, CCN2, CD9, CTSB, DAB2, DPYSL3, DUSP6, EGR1, EHF, EIF2S3, F2RL1, FHL2, FN1, FOXO1, GLRX, GREM1, H1-0, IER3, IFI16, INPP1, ITGA6, ITGB5,
LEF1, LRP10, MAF, MAFF, MAP7, MAPK13, MBNL2, MICAL2, MMP12, MVP, MXRA5, NNMT, NPC1, PDCD4, PDLIM5, PERP, PHLDA2, PLPP2, PTGS1, RCAN1, SAT1, SERPINB9, SERPINE1, SLC20A1, SLC67A1,
SOX9, SQSTM1, SRPX, STK39, SULT1C2, TGFB1I1, TICAM1, TM4SF1, TPP1, VCAN, VCL, VIM, ZBTB38, ZFAND5, ZNF274, ZYX

Down-regulated or lower (45):
ALDH4A1, AQP4, BIRC5, CASP7, CCNA2, CDC20, CDK1, CEBPA, CLIC5, DHRS2, EIF5, FABP5, FABP7, GINS2, GLUL, GRWD1, HMGCS1, HMOX1, IGFBP2, IMPA2, LTF, NEB, NR2F1, NR2F2, P3H2,
PCLAF, PENK, PHGDH, PI3, PLAGL1, PLK1, POLE2, PRKCB, SIVA1, SKP2, SLC4A4, SLN, SQLE, TIMM8B, TNNC1, TNNT1, TTN, TXNDC9, UBE2C, UCP2

Gene set: LJP007 HEPG2 24H-INK-128-0.12
